# CPC017 A549 24H-cyclosporin a-10.0

Organism: Homo sapiens
Source: Enrichr library LINCS L1000 Chem Pert
Set type: genes differentially expressed after treatment with a drug or compound
Resource: https://clue.io/

Up-regulated or higher (36):
- ACP1 (acid phosphatase 1)
- ALOX5AP (arachidonate 5-lipoxygenase activating protein)
- APEH (acylaminoacyl-peptide hydrolase)
- ARHGEF7 (Rho guanine nucleotide exchange factor 7)
- ASCL1 (achaete-scute family bHLH transcription factor 1)
- ASCL3 (achaete-scute family bHLH transcription factor 3)
- ASMT (acetylserotonin O-methyltransferase)
- ATG12 (autophagy related 12)
- ATP11B (ATPase phospholipid transporting 11B (putative))
- BABAM2 (BRISC and BRCA1 A complex member 2)
- BMAL1 (basic helix-loop-helix ARNT like 1)
- BTF3P11 (basic transcription factor 3 pseudogene 11)
- CALM1 (calmodulin 1)
- CALY (calcyon neuron specific vesicular protein)
- CASP10 (caspase 10)
- CASP6 (caspase 6)
- CLCNKB (chloride voltage-gated channel Kb)
- CSNK1A1 (casein kinase 1 alpha 1)
- CTSE (cathepsin E)
- DHX9 (DExH-box helicase 9)
- EDEM1 (ER degradation enhancing alpha-mannosidase like protein 1)
- EPN2 (epsin 2)
- GDI2 (GDP dissociation inhibitor 2)
- GNG5 (G protein subunit gamma 5)
- GOSR2 (golgi SNAP receptor complex member 2)
- INF2 (inverted formin 2)
- KIF17 (kinesin family member 17)
- LBP (lipopolysaccharide binding protein)
- PKP3 (plakophilin 3)
- RAB11FIP2 (RAB11 family interacting protein 2)
- RABEPK (Rab9 effector protein with kelch motifs)
- RPA2 (replication protein A2)
- SNCA (synuclein alpha)
- STUB1 (STIP1 homology and U-box containing protein 1)
- TOR1AIP1 (torsin 1A interacting protein 1)
- UTP25 (UTP25 small subunit processome component)

Down-regulated or lower (27):
ADARB1, ALDH18A1, ALX3, ANKRD36BP2, ARMC9, ATF7IP, ATP5PF, AURKA, BDH2, BOP1, CDH4, CHD7, CLDN7, EI24, GM2A, GRN, IGFBP3, IPO7, ITGB4, MFNG, MVB12B, NALF2, NOP14-AS1, NPC1, RNH1,
RRP1B, XBP1
